CPC014 MCF7 6H-gr-206-10.0
Homo sapiens, Enrichr library LINCS L1000 Chem Pert

Set type: genes differentially expressed after treatment with a drug or compound
Resource: https://clue.io/

Up-regulated or higher (33):
MLEC, MEIS3P1, ALG12, NCR3, RRAGA, BCKDHB, DMWD, KLHDC8A, SLC25A13, OPRM1, USP15, DDX31, PHKA1, FSD1, HRH1, SLC26A1, PARP2, TMT1A, CRYZ, NIPSNAP1, S100A13, KCND2, BAG3, AKAP13, PGM5,
AMDHD2, CYP51A1, LAMB4, KCNK5, SQOR, MAP2K2, SLC14A2, NBR1

Down-regulated or lower (18):
- CCL19 (C-C motif chemokine ligand 19)
- TRAPPC3 (trafficking protein particle complex subunit 3)
- CCL18 (C-C motif chemokine ligand 18)
- ETAA1 (ETAA1 activator of ATR kinase)
- HADH (hydroxyacyl-CoA dehydrogenase)
- CD163 (CD163 molecule)
- APOC4 (apolipoprotein C4)
- ESYT1 (extended synaptotagmin 1)
- NPRL3 (NPR3 like, GATOR1 complex subunit)
- TLE6 (TLE family member 6, subcortical maternal complex member)
- DLK2 (delta like non-canonical Notch ligand 2)
- ASS1 (argininosuccinate synthase 1)
- ATXN7L1 (ataxin 7 like 1)
- ASMT (acetylserotonin O-methyltransferase)
- ALOX5AP (arachidonate 5-lipoxygenase activating protein)
- FAM234B (family with sequence similarity 234 member B)
- BID (BH3 interacting domain death agonist)
- NQO2 (N-ribosyldihydronicotinamide:quinone dehydrogenase 2)
